Duchenne muscular dystrophy (DMD) C0013264 mouse GSE466 sample 328
Mus musculus, Enrichr library Disease Perturbations from GEO

Study: GSE466
Set type: genes differentially expressed in disease samples or models against controls
Resource: http://www.ncbi.nlm.nih.gov/geo/

Up-regulated or higher (332):
Rps16-ps2, Laptm4a, Lsp1, Gnb2, Rpl13, Adipoq, Nsa2, Col3a1, Rps19, Tspo, Cox6a1, Pcolce, Ndufb11, Lmna, Gstp1, Ctsd, Cxcl14, Eid1, Pgk1, Calm1, Cd74, Ptma, Rpl23a, Psma2, Psmb6,
Prkcd, Cdc42, Gm11353, Anxa2, Ctsh, Mrc1, Actr3, Pgam1, Nisch, H2-Eb1, C1qc, Ankrd10, Tubb5, Lilrb4b, Gamt, Rps11, Anxa6, Tnnt2, Timp1, Arpc3, Mthfs, Ap5s1, Tmsb4x, Mup1, Atp1b3,
Cfd, Peg3, Eno1b, Tmem165, Gatm, Cd93, Tpm4, Eef1a1, S100a11, Ctsl, Omt2b, Col1a1, C3, Rps10, Meg3, Plp2, Map1lc3a, Dynll1, Arhgdia, Lamp2, Folr2, Spp1, Cd9, Spcs2, Gabarap,
Myog, Rps3a1, Rpl12-ps1, Fn1, Fkbp8, Vkorc1, Ppib, Tuba1a, Selenof, Mpp1, Lamp1, Stbd1, Ccl6, Rpl36a, Hp, Ostc, H3c3, Ctsb, Hmgn1, Myh3, Rps15a, Serpinb6a, Ifi211, Ifi27, Myadm,
Rpl37, Atp2a1, Eln, Rpl7, Prdx1, Mmp12, Ctnnb1, Tpp1, Lgmn, Snrpe, Col5a2, Pkig, Gm10845, Abracl, Lrp1, Itgb1, Cfl1, Dnaaf10, Rpl19, Ccl8, Rpl21, Fstl1, Ctsa, Flot1, Serpina3n,
Gadd45a, Emp3, Serping1, Sparc, Pabpc1, Msrb1, Asah1, H2-K1, H2-Aa, Prdx5, Cebpa, Stab1, Tubb3, Cltc, H2-L, Myod1, Dbi, Macf1, Tuba1b, S100a10, Prkar1a, Rpl3, Lgals1, Apoe, Atp5if1,
Dap, Gnai2, Rnh1, Serpinh1, Lum, Laptm5, Rnase4, Hspa5, Col6a3, Itm2b, U2af2, Rps26, Atp5c1-ps, Ptms, Col4a2, Gm11847, Sat1, Col6a2, Lyz2, B2m, Igkv6-23, Gas6, Clic1, Rps5, Plin2,
Ctsk, Ifitm3, Rplp0, Ccl2, Cd52, Itm2a, Fxyd5, Reep5, Rpl8, Rps18-ps6, H2-Ab1, Ppp1r14b, Rpl10a, Col15a1, Prss23, Rps6, Ddx17, Nptn, Mfap5, Fndc1, Sypl2, Ly6a, Serinc3, Atp6v0c, Rpl27a-ps4,
Tuba1c, Tmsb10, Pld3, Shisa5, Cstb, Pnp, H3f3b, Dpt, Bgn, Tagln2, Vmp1, Myl12a, Ccl9, Ccdc80, Lama2, Akr1a1, Dstn, Eif3c, H19, Crip1, Actg1, Paip2, Actc1, Sprr2j-ps, Angptl2,
Mybph, Rpl22l1, Bri3, Mir686, Lgals3, Calu, Eif3k, Septin2, Tubb2a, H2-Q7, Tnni1, Chrnb1, Tsc22d1, C1qb, Rnaset2a, Cox17, Cdkn1c, Arf1, Gsn, Psmb8, C4a, Tmem176b, Rps7, Gm15772, H2-K2,
Eef2, Tyrobp, Acta2, Mup5, Anxa1, Arpc1b, Evi2a, Col6a1, Il10rb, Ppia, Myl4, Ftl1-ps2, Mgp, Hsp90b1, Id2, Psmc6, Tubb6, Rps3, Psap, Mt1, Rpl10, Mup7, H2-D1, H2-T13, Dmpk,
Crtap, Col1a2, Mt2, Tmed10, Ankrd1, Col4a1, S100a13, Rsrp1, Igf2, Cnn3, Plac8, Rack1, Morf4l2, Pltp, Npc2, Arpc2, Txn1, S100a4, Jund, Cd63, Ugdh, C1qa, Nucleolin, Ly6e, H2az1,
Rpl6, Chrna1, Npm1, Emp1, Ctss, Cd99, Maged2, Rrad, Mpeg1, Fbln2, Anxa11, Csf1r, Islr, Grcc10, Cd53, Ccnl2, Esd, Anxa5, Rpl18, Sft2d1, Hif1a, Rhob, Hk1, Arf4, Cyba,
S100a6, Ddx39b, Rpl28, Postn, Cav3, Rps27a, Psma4

Down-regulated or lower (268):
Tnnt3, Retreg1, Nrap, Nr1d1, Cnbp, Csrp3, Ybx1, Sar1b, Etfa, Atp5po, Ndufb5, Slc12a2, Chchd10, Atp5k-ps1, Acot13, Fem1a, Aco2, Uqcrb, Mgst1, Dynll2, Cbfb, Uqcr11, Slc2a4, Ptp4a1, Zbtb16,
Tuba8, Gstm1, Mef2d, Ube2r2, Txnip, Cox6c, Tob1, Gys1, Isca1, Gapdh, Gyg1, Aldoa, Phkg1, Ndufv1, Hbb-b2, Ckmt2, Mrpl51, Sprr1b, Cd59a, Uqcr10, Fxyd1, Cish, Acadm, Pdcd5, Cd24a,
Il27ra, Stk40, Atp5f1c, Mdh2, Tnnt1, Pabpc4, Ndufa2, Myl3, Lpin1, Golga4, Cox5b, Tnnc1, Ndrg2, Vamp5, Ybx3, Tnni2, Ss18l2, Fdft1, Psmd11, Myh7, Fmc1, Atp5f1a, Hspa1b, Cox6a2, Slc25a4,
Crat, Myh1, Acyp1, Ndufs3, Cmbl, Suclg2, Kif1c, Cox8b, Marchf6, Ndufb9, Tpm3, Hspa1a, Ldhb, Ndufb3, Prkacb, Alas1, Rtn2, Bpnt2, Myoz1, Uqcrc2, Rcan1, Hba-a2, GM20341, Mbnl1, Bag3,
Eepd1, Park7, Csde1, Uqcrc1, Ak1, Pygm, Hba-a1, Pdhb, Abcb4, Acyp2, Tle5, Rhoc, Timp3, Eno3, Atp5pf, Pgm2, Dpf2, Timm23, Ldha, Pfkm, Tradd, Pla2g12a, Amd2, Rab12, Ppp3ca,
H1f2, Ugp2, Git1, Ndufa7, Cib2, Gng5, Cacna1s, Sqstm1, Eif3j1, Pkm, Mapt, Coq10a, Ndufs6, H2af-ps2, Oaz1-ps, Mstn, Ywhag, Tpt1, Acaa2, Hadhb, Rpl41, Rplp1, Elob, Nr4a1, Ogdh,
Hbb-b1, Ube2g1, Pdk4, 4833439L19Rik, Ldb3, Eef1a2, Usp2, Suclg1, Xirp1, Tab2, Myl2, Lpl, Gm10221, Sdhc, Egln1, Pde4dip, Plec, Xpr1, Ubc, Atp5f1e, Polr2l, Cs, Ryr1, Erdr1x, Art3,
Ube2b, Rbx1, Hspa1l, Mlf1, Ubb, Ndufs1, Vdac3, St3gal5, Ndufa3, Npc1, Cox7c, Myl1, Pdha1, Cycs, Ptp4a3, Nrep, Eci1, Klhl21, Rmnd5a, Ppp1cb, Nipsnap2, Lgalsl, Mb, Atp5mk, Serpina3g,
Coxfa4, Casq1, H2bc4, Paip2b, Mylpf, Arfgap2, Gpam, Strn3, Rps6ka2, Ndufc1, Cisd1, Atl2, Chtop, Rnf11, Ank, Higd2a, Clip1, Mapk12, Atp1a2, Ndufa8, Chchd3, Gsk3a, Tef, Me1, Ndufab1,
Tpm2, Sdhb, Ndufs2, Ndufb8, Pfn2, Romo1, Gpi1, Fabp3, Pptc7, Sdhaf1, Acsl1, Cox7a1, Myom1, Ndufb2, Sypl1, Tcea3, Adss1, Zfand5, Cited2, Mpc2, Pkia, Uqcrq, Bltp2, Atp5mj, Svil,
Fhl1, H3c14, Ankrd2, Nnt, Phtf2, Sun2, Anapc5, Pvalb, Aimp2, Pgam2, Ndufa5, Idh3g, Eif1, Hk2, Smyd2, Cystm1, Mgst3, H2ac6
